Organism: Homo sapiens
Source: Harmonizome dataset CM4AI KOLF21J CRISPRi Gene Perturbation Atlas
Set type: gene perturbation
Association: gene-gene perturbation associations by differential expression of gene A following perturbation of gene B
Measurement: gene expression by RNA-seq

Increased expression (211):
CCDC13 PROKR1 TRH ROBO4 BSND NANOS3 BTD ADRB2 EPPIN PCDHB8 SLC6A2 ZACN SIX6 CAPN14 ATP13A4 LOC390937 FPR1 HBA2 SYCP1 TSSK6 GJA5 GJA4 SLC35G5 CNTNAP4 ZNF324B
CELA1 DBF4 MROH6 GNRHR SLC37A2 PRDM12 GALR3 GYS2 TDRD1 TRPV2 CXCL2 TM4SF20 CCNB3 GSTM5 SKOR2 UCP1 CLPTM1 OLIG3 ASPA TRIM77 LDHC PNMA6F TMOD4 ZNF726 GPR33
SATB2 TRPC7 PLN FIMP1 PDF TMPRSS6 ERO1A PNMA8B PLPP3 MINDY4B GLYATL1B CFAP276 CFAP299 SPEM2 CCDC187 PLPP4 PMIS2 MYOCOS ACSL5 TSPAN8 SLC45A2 PDE1A MYH13 TLR4 CATSPERT
HAPLN1 CYP3A4 IDO2 ACTA1 SH3TC2 C6orf118 MYOT NDP WNT9B HAL PABPC1L2B TAS1R1 MTMR11 S100B RASAL1 MYOC VSX2 C2CD4A OR56A4 CLDN34 CDC20B FATE1 RSPH10B2 BTNL2 ADORA3
GOLGA6A RGS11 GAB4 AQP4 ONECUT3 KRT17 NGB VAX2 FNDC8 GNA15 SLA2 PSKH2 ODF4 SLC25A31 CASQ1 LMX1B LRRN4 SFTA2 SLC36A2 CCDC178 GCNT3 TUBA1B GPC6 DRD2 STX11
PCDH17 COL6A5 C11orf42 GDPD3 SLC6A20 RGS8 OR1B1 TMIGD2 PRR29 GCM2 ASAH2 STAP1 PNLDC1 SLC10A6 C10orf90 CDC14A KCTD4 ZNF804B TGM6 ASCL1 PRICKLE4 GLT6D1 PITX2 SPACA5 SCIN
WDFY2 POU3F2 GPR78 GPAT2 AOC3 PRSS21 APOA1 H2BC9 ZNF624 ASB16 AVL9 PDGFD RAD54B SLC25A33 SLC9B2 BGLAP NR1D1 B4GALT4 POLR3B CHKA RPL39 CERS5 LY6G5C MYO1E NDUFAF4
GOLGA6L7 NKIRAS2 CERT1 MCPH1 DUSP29 CLASP1 CCND2 CTPS1 ITM2B GNL1 FGD1 NMT1 SPATA13 RPL11 ACOXL CHSY3 LAD1 DMAC2 TRIM5 DHX8 NAGLU FAU TIAM2 CEP112 SLC44A1
CLBA1 TCF7L2 SMYD5 MRPL36 AKIRIN1 RPL36 SAP18 FBXL14 LIG1 CS ZNF850

Decreased expression (105):
- ARRDC2 (arrestin domain containing 2)
- PROKR2 (prokineticin receptor 2)
- FLNC (filamin C)
- MED20 (mediator complex subunit 20)
- GRHL3 (grainyhead like transcription factor 3)
- NAPSA (napsin A aspartic peptidase)
- CHAD (chondroadherin)
- JMJD4 (jumonji domain containing 4)
- IL11RA (interleukin 11 receptor subunit alpha)
- CD7 (CD7 molecule)
- EDNRB (endothelin receptor type B)
- SBK2 (SH3 domain binding kinase family member 2)
- KIF17 (kinesin family member 17)
- TNRC6C (trinucleotide repeat containing adaptor 6C)
- TGFB3 (transforming growth factor beta 3)
- DIRAS1 (DIRAS family GTPase 1)
- RSPO2 (R-spondin 2)
- HYPK (huntingtin interacting protein K)
- CD300A (CD300a molecule)
- RDH12 (retinol dehydrogenase 12)
- LOC105378220
- CCDC63 (coiled-coil domain containing 63)
- SH2D6 (SH2 domain containing 6)
- AZGP1 (alpha-2-glycoprotein 1, zinc-binding)
- EXO5 (exonuclease 5)
- PDCL2 (phosducin like 2)
- KLHL34 (kelch like family member 34)
- TSNAXIP1 (translin associated factor X interacting protein 1)
- PEAK3 (PEAK family member 3)
- AGER (advanced glycosylation end-product specific receptor)
- TBX10 (T-box transcription factor 10)
- H2BC13 (H2B clustered histone 13)
- ACSL6 (acyl-CoA synthetase long chain family member 6)
- BATF3 (basic leucine zipper ATF-like transcription factor 3)
- CSF1 (colony stimulating factor 1)
- WIF1 (Wnt inhibitory factor 1)
- RETREG2 (reticulophagy regulator family member 2)
- NOTCH2NLA (notch 2 N-terminal like A)
- PHOX2A (paired like homeobox 2A)
- CACNG2 (calcium voltage-gated channel auxiliary subunit gamma 2)
- PLEKHD1 (pleckstrin homology and coiled-coil domain containing D1)
- H3-7 (H3.7 histone (putative))
- DNAH12 (dynein axonemal heavy chain 12)
- PANX2 (pannexin 2)
- NLRC4 (NLR family CARD domain containing 4)
- TACSTD2 (tumor associated calcium signal transducer 2)
- PKHD1L1 (PKHD1 like 1)
- CDHR4 (cadherin related family member 4)
- PRKDC (protein kinase, DNA-activated, catalytic subunit)
- GABRR1 (gamma-aminobutyric acid type A receptor subunit rho1)
- PLA2G6 (phospholipase A2 group VI)
- SLITRK4 (SLIT and NTRK like family member 4)
- BIN1 (bridging integrator 1)
- ATPAF2 (ATP synthase mitochondrial F1 complex assembly factor 2)
- ZNF442 (zinc finger protein 442)
- HPSE (heparanase)
- IFI6 (interferon alpha inducible protein 6)
- TXK (TXK tyrosine kinase)
- SEMA3D (semaphorin 3D)
- ANKRD46 (ankyrin repeat domain 46)
- MBOAT7 (membrane bound acylglycerophosphatidylinositol O-acyltransferase MBOAT7)
- ZNF143 (zinc finger protein 143)
- ANKRD6 (ankyrin repeat domain 6)
- GPN3 (GPN-loop GTPase 3)
- ABRAXAS1 (abraxas 1, BRCA1 A complex subunit)
- LAMA3 (laminin subunit alpha 3)
- ADAM11 (ADAM metallopeptidase domain 11)
- FAM50B (family with sequence similarity 50 member B)
- RLN2 (relaxin 2)
- PGBD2 (piggyBac transposable element derived 2)
- TMEM184B (transmembrane protein 184B)
- DCX (doublecortin)
- LAG3 (lymphocyte activating 3)
- BLOC1S4 (biogenesis of lysosomal organelles complex 1 subunit 4)
- GABARAP (GABA type A receptor-associated protein)
- H3C7 (H3 clustered histone 7)
- ZNF91 (zinc finger protein 91)
- RAB3GAP2 (RAB3 GTPase activating non-catalytic protein subunit 2)
- GCA (grancalcin)
- PIK3AP1 (phosphoinositide-3-kinase adaptor protein 1)
- ZNF79 (zinc finger protein 79)
- NINJ2 (ninjurin 2)
- BRAP (BRCA1 associated protein)
- RAB5A (RAB5A, member RAS oncogene family)
- NMD3 (NMD3 ribosome export adaptor)
- ZNF586 (zinc finger protein 586)
- LDLRAD3 (low density lipoprotein receptor class A domain containing 3)
- FLRT1 (fibronectin leucine rich transmembrane protein 1)
- SMIM29 (small integral membrane protein 29)
- TICAM2 (TIR domain containing adaptor molecule 2)
- AURKC (aurora kinase C)
- KCTD15 (potassium channel tetramerization domain containing 15)
- WDR88 (WD repeat domain 88)
- MMP14 (matrix metallopeptidase 14)
- XG (Xg glycoprotein (Xg blood group))
- AIFM1 (apoptosis inducing factor mitochondria associated 1)
- PTPN11 (protein tyrosine phosphatase non-receptor type 11)
- RAB6A (RAB6A, member RAS oncogene family)
- SLC37A3 (solute carrier family 37 member 3)
- KLC1 (kinesin light chain 1)
- PDE8A (phosphodiesterase 8A)
- SKIC3 (SKI3 subunit of superkiller complex)
- TM2D2 (TM2 domain containing 2)
- LARP4 (La ribonucleoprotein 4)
- NDUFS6 (NADH:ubiquinone oxidoreductase subunit S6)

Gene list: TRIP6
thyroid hormone receptor interactor 6. This gene is a member of the zyxin family and encodes a protein with three LIM zinc-binding domains. This protein localizes to focal adhesion sites and along actin stress fibers. Recruitment of this protein to the plasma membrane occurs in a lysophosphatidic acid (LPA)-dependent manner and it regulates LPA-induced cell migration. Alternatively spliced variants which encode different protein isoforms have been described; however, not all variants have been fully characterized. [provided by RefSeq, Jul 2008] (NCBI Entrez Gene Database, 7205)
